Organism: Mus musculus
Source: Enrichr library RNAseq Automatic GEO Signatures Mouse
Set type: genes differentially expressed between conditions of a GEO RNA-seq study

Up-regulated or higher (250):
2010003K11Rik, Abcd3, Abhd11, Abi3bp, AC139131.1, Acan, Acer3, Adipor2, Afdn, Agpat2, Akr1b8, Akr1c19, Amdhd1, Ano9, Anxa11, Anxa4, Arhgap12, Armc8, Avpi1, Bag2, Batf2, Baz1a, Bhmt, Bicc1, Blvrb,
Bub1b, C2cd5, C8a, Cbr3, Ccdc34, Ccdc85a, Cd59b, Cdc25b, Cdc42ep2, Cdca3, Cdcp1, Cdk2ap1rt, Cdt1, Cgn, Chmp6, Ciao2a, Cimip2a, Clic4, Cmtm7, Cntn4, Coro2a, Cpt1a, Csrp2, Cyb5a, Cyp2s1,
Daam1, Dapp1, Dbi, Dck, Dclre1a, Depdc1b, Dhx32, Dlk2, Dtl, Dusp10, E2f2, Egln3, Eif4a-ps4, Entpd5, Epha7, Eps8l2, Erln, Espl1, Ethe1, Fads3, Fbp2, Fhad1, Fibp, Fkbp5, Fmn1,
Frat2, Frmd4b, Ftl1, Fut2b, Fzd5, Gale, Galnt7, Garin1b, Gas2l3, Ggta1, Gldc, Gm12435, Gm12537, Gm12918, Gm13237, Gm13836, Gm13864, Gm21893, Gm4294, Gm43110, Gm6525, Gm7609, Gm9285, Gm9761, Gprin3,
Gsta1, Gsta2, Gsta4, H1f1, H1f5, H2ac23, Hcfc2, Hfe, Hip1r, Hkdc1, Ifngr2, Il18rap, Il22ra1, Inpp5a, Insrr, Itga1, Itgb3, Itgb7, Jpt2, Kpna2rt, Lgalsl, Lgr4, Lmo7, Loxl2, Lpcat3,
Lrrc1, Lrrc75a, Lrtm2, Masp1, Mgst2, Mgst3, Mllt10, Mtmr12, Mybl2, Myo15a, Nadk2, Nr1d1, Nr1h4, Nrm, Nucks1, Ogfrl1, Oxsr1, Pacsin2, Pakap, Pam, Pam16l, Paqr4, Pecam1, Pgam1, Pgap6,
Pgd, Pgk1, Pgm2, Phf3, Phkg2, Pkhd1, Pkp4, Plch1, Plekhg6, Plpp2, Plscr1, Plscr4, Plxnb2, Polr1c, Pparg, Ppl, Ppp1ccb, Prdx1, Prim2, Psat1, Psca, Psd4, Ptk2, Pwwp3b, Pygb,
Qrich2, Rab27a, Rasef, Rcc1l, Rce1, Rec114, RP23-74O12.6, Rpl21-ps8, Rps27a-ps2, Rps6ka1, Rxra, S100a13, Sbsn, Scgb3a1, Sema3e, Senp1, Sfta2, Slc16a3, Slc25a13, Slc29a2, Slc2a1, Slc2a9, Slc39a2, Slc44a1, Slc44a2,
Slco2a1, Slurp1, Smpdl3b, Snca, Snx1, Sorbs2, Spata21, Spint3, Spire2, Srebf1, Srxn1, Stard10, Stn1, Stxbp6, Sytl3, Me1, Tcte2, Tead4, Tex2, Them6, Tlcd1, Tlr5, Tmem235, Tmem252, Tmem79,
Tnfrsf21, Tns2, Tnxb, Top3a, Tpi1, Trcg1, Tsku, Ttc39a, Tubb2a, Uap1l1, Ubl3, Ugt2b34, Ugt2b35, Upk3bl, Usp21, Usp49, Vamp5, Vnn1, Wdhd1, Wnt16, Wnt4, Wwc1, Zfp593os, Zfp946, Zfpm2

Down-regulated or lower (250):
Anpep Tspan12 Vash1 Cish Mycn Pitpnm3 Pcnx1 Esam Ptprn Ggact Fzd2 Ldlrad4 Ca5a Ptpdc1 Irx3 Itpr2 Naa11 Fam107a B4galnt4 Mid1ip1 Golim4 Eno4 Dnajc28 Tnfrsf9 Kcnq1
Crem Pard6g Tgfb1 Ralgps2 Lgi2 Rhoq Gm20695 Shroom1 Trps1 Lgr5 Gpsm1 Akap17b Prr5l Psmb8 Fam241b Cdh2 Nebl Bhlhe41 Ramp1 Wnt9a Gm15602 Frmd6 Ccdc33 Fgf18 Plcb1
Igfbp3 Radil Gfra1 Zswim5 Tcf7 Ndst3 Anxa10 B3glct Cxxc5 Anks6 Cyp1b1 Nrep Ckb Trpm6 Sdc3 Tmod3 Arl4c Fam167a Mtcl2 Lrp12 Arfgef3 BC029722 Slc25a23 Ptprm Tgfbr3
Serpinh1 Pou3f1 Ier5l Cryab Zfpm1 Msn Klhl28 Pam16 Ern1 Scn1b Cadm4 Map6 Ano1 Gm6882 Plxnb1 Ttc9 Itgb6 Extl3 Sptb Hspa12a Sncg Islr Bmp4 P3h4 Tnfrsf19
Tgfb3 Tyro3 Prickle1 Arhgap29 Efna3 Rnf43 Ndnf Gabrp Mapre3 Gas6 Frmd4a Nuak1 D630003M21Rik Ablim3 Camk2n1 Obsl1 Tmem50b Ptpn22 AA986860 Vps37d Vgll4 Mgat5 Atosb Islr2 Tsga10
Chn1 Casp12 Cd44 Vangl2 Slc49a4 Lifr Vtcn1 Chrna1 Smad7 Fzd3 Nfatc4 Kif26b Ism1 Dynlt3 Sim2 Rps8-ps4 Cpeb1 Samd5 Ttc39c Apol9a Brsk1 Scand1 Prkaa2 Lrfn1 Slco5a1
Cacnb1 Qpct Ppp3ca Nhsl1 Axin2 Cercam Sall2 Golm2 Arhgap6 Svip Rbms3 Chd5 Iffo2 Sbk1 Ppargc1a Sorcs2 Hunk Septin5 Marcksl1 Irf2bp2 Has2 Chchd10 Scn5a Glp1r Cdc42bpg
Ccdc141 Adgrb2 Slain1 Adgrl1 Lrig3 Ass1 Rbpms2 Rnf41 Pde3b Plcg2 Meis3 Nkain1 Pou6f1 Pde2a Hykk Nhsl2 Zfta Cyp46a1 Aifm3 Il17rd Smarcd3 Angptl2 Dusp4 Stra6 Unc13b
Speg Ogdhl Irs1 Copz2 Crim1 Dtna P2ry6 Krt23 Gm19035 Rragd Prrx2 Chst11 Enpp2 Ggh Blcap Prokr1 Aif1l Mical2 Fam117a Abca1 Siglec15 Fgfr3 Ttc12 Dyrk3 Kcnh2
Npr2 Aph1b Ptpn13 GM17349 Srgap1 Nfe2l3 Msrb3 Fnbp1 Rgs12 Unc5c Pfkfb2 Adarb1 Plagl1 Slamf7 Ccr7 Zfp667 Slc43a2 Wnt5a Zbtb47 Ttll7 Hcrtr1 Grem1 Ssbp3 Eva1b Nlgn2

Gene set: Ikpc Overexpressing Wt-Usp21 Ed-Usp21 GSE134686 1
Study: GSE134686
